Organism: Homo sapiens
Source: Harmonizome dataset Tahoe Therapeutics Tahoe 100M Perturbation Atlas
Set type: drug perturbation
Association: gene-drug perturbation associations by differential expression of gene following drug perturbation
Measurement: gene expression by RNA-seq

Increased expression (100):
- FTH1 (ferritin heavy chain 1)
- FN1 (fibronectin 1)
- CYP1B1 (cytochrome P450 family 1 subfamily B member 1)
- SMAD3 (SMAD family member 3)
- CALR (calreticulin)
- TMSB4X (thymosin beta 4 X-linked)
- TRIO (trio Rho guanine nucleotide exchange factor)
- FLNA (filamin A)
- SFTPA2 (surfactant protein A2)
- MYH9 (myosin heavy chain 9)
- VEGFA (vascular endothelial growth factor A)
- NPM1 (nucleophosmin 1)
- SDC4 (syndecan 4)
- HLA-B (major histocompatibility complex, class I, B)
- CSF2 (colony stimulating factor 2)
- TMED9 (transmembrane p24 trafficking protein 9)
- PPP1R15A (protein phosphatase 1 regulatory subunit 15A)
- SUPT5H (SPT5 homolog, DSIF elongation factor subunit)
- EEF2 (eukaryotic translation elongation factor 2)
- EXT1 (exostosin glycosyltransferase 1)
- PRRC2C (proline rich coiled-coil 2C)
- SF3A1 (splicing factor 3a subunit 1)
- TMEM156 (transmembrane protein 156)
- PTMA (prothymosin alpha)
- ACTG1 (actin gamma 1)
- CTBP2 (C-terminal binding protein 2)
- BHLHE40 (basic helix-loop-helix family member e40)
- SRRM2 (serine/arginine repetitive matrix 2)
- TPR (translocated promoter region, nuclear basket protein)
- SPTBN1 (spectrin beta, non-erythrocytic 1)
- POLR2A (RNA polymerase II subunit A)
- HNRNPH1 (heterogeneous nuclear ribonucleoprotein H1)
- RPN1 (ribophorin I)
- DOCK5 (dedicator of cytokinesis 5)
- PRPF8 (pre-mRNA processing factor 8)
- TBC1D22A (TBC1 domain family member 22A)
- APP (amyloid beta precursor protein)
- PELO (pelota mRNA surveillance and ribosome rescue factor)
- EIF3A (eukaryotic translation initiation factor 3 subunit A)
- QSOX1 (quiescin sulfhydryl oxidase 1)
- RPL7A (ribosomal protein L7a)
- HSPA8 (heat shock protein family A (Hsp70) member 8)
- SHB (SH2 domain containing adaptor protein B)
- HPCAL1 (hippocalcin like 1)
- ZC3H13 (zinc finger CCCH-type containing 13)
- DDIT4 (DNA damage inducible transcript 4)
- HIPK2 (homeodomain interacting protein kinase 2)
- HIVEP2 (HIVEP zinc finger 2)
- SLC6A6 (solute carrier family 6 member 6)
- ZNF841 (zinc finger protein 841)
- THRAP3 (thyroid hormone receptor associated protein 3)
- UBAP2L (ubiquitin associated protein 2 like)
- HLA-C (major histocompatibility complex, class I, C)
- AHNAK2 (AHNAK nucleoprotein 2)
- RPL4 (ribosomal protein L4)
- UBR4 (ubiquitin protein ligase E3 component n-recognin 4)
- FAT1 (FAT atypical cadherin 1)
- TSPYL2 (TSPY like 2)
- PLEC (plectin)
- ADIPOR1 (adiponectin receptor 1)
- FNIP1 (folliculin interacting protein 1)
- SDE2 (spliceosome associated SDE2)
- RPL13A (ribosomal protein L13a)
- CAB39 (calcium binding protein 39)
- EIF4H (eukaryotic translation initiation factor 4H)
- SEPTIN9 (septin 9)
- MAP4K4 (mitogen-activated protein kinase kinase kinase kinase 4)
- SEC23A (SEC23 homolog A, COPII component)
- HNRNPUL1 (heterogeneous nuclear ribonucleoprotein U like 1)
- EIF4B (eukaryotic translation initiation factor 4B)
- PPP1R15B (protein phosphatase 1 regulatory subunit 15B)
- RANBP2 (RAN binding protein 2)
- GOLM1 (golgi membrane protein 1)
- UBR5 (ubiquitin protein ligase E3 component n-recognin 5)
- AFDN (afadin, adherens junction formation factor)
- NCOR2 (nuclear receptor corepressor 2)
- RPL3 (ribosomal protein L3)
- AHDC1 (AT-hook DNA binding motif containing 1)
- KANSL3 (KAT8 regulatory NSL complex subunit 3)
- EFNA5 (ephrin A5)
- NFE2L1 (NFE2 like bZIP transcription factor 1)
- LRMDA (leucine rich melanocyte differentiation associated)
- THBS1 (thrombospondin 1)
- BAIAP2 (BAR/IMD domain containing adaptor protein 2)
- GOLGA7B (golgin A7 family member B)
- MACF1 (microtubule actin crosslinking factor 1)
- KIF1A (kinesin family member 1A)
- RPS17 (ribosomal protein S17)
- ZFYVE28 (zinc finger FYVE-type containing 28)
- WWTR1 (WW domain containing transcription regulator 1)
- AOPEP (aminopeptidase O (putative))
- MCFD2 (multiple coagulation factor deficiency 2, ER cargo receptor complex subunit)
- HNRNPA3 (heterogeneous nuclear ribonucleoprotein A3)
- COPG1 (coat protein complex I subunit gamma 1)
- PRRC2B (proline rich coiled-coil 2B)
- DDX39B (DExD-box helicase 39B)
- SLC2A1 (solute carrier family 2 member 1)
- CHD3 (chromodomain helicase DNA binding protein 3)
- KDM3A (lysine demethylase 3A)
- EGFR (epidermal growth factor receptor)

Decreased expression (100):
- GAPDH (glyceraldehyde-3-phosphate dehydrogenase)
- HSPA5 (heat shock protein family A (Hsp70) member 5)
- HSP90B1 (heat shock protein 90 beta family member 1)
- NDRG1 (N-myc downstream regulated 1)
- PTGS2 (prostaglandin-endoperoxide synthase 2)
- PHLDA1 (pleckstrin homology like domain family A member 1)
- CXCL8 (C-X-C motif chemokine ligand 8)
- HILPDA (hypoxia inducible lipid droplet associated)
- TXNIP (thioredoxin interacting protein)
- NAMPT (nicotinamide phosphoribosyltransferase)
- ERO1A (endoplasmic reticulum oxidoreductase 1 alpha)
- RBPJ (recombination signal binding protein for immunoglobulin kappa J region)
- CANX (calnexin)
- FTL (ferritin light chain)
- LOC102724023 (glutamine amidotransferase class 1 domain containing 3B)
- CTNNB1 (catenin beta 1)
- SQSTM1 (sequestosome 1)
- CENPF (centromere protein F)
- IFI27 (interferon alpha inducible protein 27)
- VCL (vinculin)
- SLC2A3 (solute carrier family 2 member 3)
- ZNF292 (zinc finger protein 292)
- ELL2 (elongation factor for RNA polymerase II 2)
- PLOD2 (procollagen-lysine,2-oxoglutarate 5-dioxygenase 2)
- ZSWIM6 (zinc finger SWIM-type containing 6)
- PDIA3 (protein disulfide isomerase family A member 3)
- NUCKS1 (nuclear casein kinase and cyclin dependent kinase substrate 1)
- PABPC1 (poly(A) binding protein cytoplasmic 1)
- S100A6 (S100 calcium binding protein A6)
- PGK1 (phosphoglycerate kinase 1)
- PKM (pyruvate kinase M1/2)
- ITGA2 (integrin subunit alpha 2)
- ARID4B (AT-rich interaction domain 4B)
- ARL6IP1 (ARL6 interacting reticulophagy regulator 1)
- RPS6 (ribosomal protein S6)
- PLIN2 (perilipin 2)
- VIM (vimentin)
- PLEKHA5 (pleckstrin homology domain containing A5)
- SCD (stearoyl-CoA desaturase)
- HSP90AB1 (heat shock protein 90 alpha family class B member 1)
- ATP2B1 (ATPase plasma membrane Ca2+ transporting 1)
- RYBP (RING1 and YY1 binding protein)
- ENO1 (enolase 1)
- ASH1L (ASH1 like histone lysine methyltransferase)
- TAX1BP1 (Tax1 binding protein 1)
- SEPTIN7 (septin 7)
- HMGA1 (high mobility group AT-hook 1)
- ATP1B1 (ATPase Na+/K+ transporting subunit beta 1)
- TOP2A (DNA topoisomerase II alpha)
- DSTN (destrin, actin depolymerizing factor)
- PFN1 (profilin 1)
- EGR1 (early growth response 1)
- NFAT5 (nuclear factor of activated T cells 5)
- RPS20 (ribosomal protein S20)
- ZFP36L1 (ZFP36 like 1 zinc finger CCCH-type)
- POTEF (POTE ankyrin domain family member F)
- RIOK3 (RIO kinase 3)
- RPS24 (ribosomal protein S24)
- NOP58 (NOP58 ribonucleoprotein)
- RPLP0 (ribosomal protein lateral stalk subunit P0)
- ADAM9 (ADAM metallopeptidase domain 9)
- GPRC5A (G protein-coupled receptor class C group 5 member A)
- P4HA1 (prolyl 4-hydroxylase subunit alpha 1)
- ARIH1 (ariadne RBR E3 ubiquitin protein ligase 1)
- RNF145 (ring finger protein 145)
- STAU1 (staufen double-stranded RNA binding protein 1)
- PTPN14 (protein tyrosine phosphatase non-receptor type 14)
- MAP1B (microtubule associated protein 1B)
- RPS27 (ribosomal protein S27)
- SPAG9 (sperm associated antigen 9)
- DNM1L (dynamin 1L)
- MBNL1 (muscleblind like splicing regulator 1)
- BLZF1 (basic leucine zipper nuclear factor 1)
- WDR45B (WD repeat domain 45B)
- RLF (RLF zinc finger)
- RICTOR (RPTOR independent companion of MTOR complex 2)
- HSP90AA1 (heat shock protein 90 alpha family class A member 1)
- TXNRD1 (thioredoxin reductase 1)
- EPS8 (EGFR pathway substrate 8, signaling adaptor)
- RPLP1 (ribosomal protein lateral stalk subunit P1)
- PDIA6 (protein disulfide isomerase family A member 6)
- FBXO11 (F-box protein 11)
- SOD2 (superoxide dismutase 2)
- TMBIM6 (transmembrane BAX inhibitor motif containing 6)
- MKLN1 (muskelin 1)
- LDHA (lactate dehydrogenase A)
- PLCB1 (phospholipase C beta 1)
- RPS12 (ribosomal protein S12)
- ACSL3 (acyl-CoA synthetase long chain family member 3)
- MAP1LC3B (microtubule associated protein 1 light chain 3 beta)
- CAPZA2 (capping actin protein of muscle Z-line subunit alpha 2)
- FXR1 (FMR1 autosomal homolog 1)
- RAB1A (RAB1A, member RAS oncogene family)
- UBXN4 (UBX domain protein 4)
- ERRFI1 (ERBB receptor feedback inhibitor 1)
- ABL2 (ABL proto-oncogene 2, non-receptor tyrosine kinase)
- MAP4K5 (mitogen-activated protein kinase kinase kinase kinase 5)
- RACK1 (receptor for activated C kinase 1)
- AFF4 (ALF transcription elongation factor 4)
- ARF1 (ARF GTPase 1)

Gene set: Delamanid_SW 900
Delamanid perturbation in SW 900 cell line (Tahoe Therapeutics)
